Organism: Homo sapiens
Source: Harmonizome dataset Tahoe Therapeutics Tahoe 100M Perturbation Atlas
Set type: drug perturbation
Association: gene-drug perturbation associations by differential expression of gene following drug perturbation
Measurement: gene expression by RNA-seq

Increased expression (100):
SEMA3A SEMA3C NLGN1 HSP90AB1 HMGA2 SERPINB2 DCBLD2 YAP1 RASAL2 ASPH PDE4D PCDH7 MMP12 ITGB1 JMJD1C TFPI NFAT5 HIVEP2 EEF2 HSPA8 MARCHF4 ITGA2 UAP1 MACF1 ZSWIM6
BIRC3 IPO7 PITPNC1 VMP1 PDGFC DST ANXA1 SMURF2 INTS6 HSP90B1 ERC1 MGAT4C IMMP2L ANKS1B EHBP1 LPP RAB7A NEGR1 EDARADD ZFAND3 TPM3 CTNNA1 PRDX1 PPP6R3 ACTG1
KPNA4 BCHE YBX3 HERC4 ANKRD12 LRMDA CLTC ZNF804A RIMS2 AKT3 TRIO USP53 DIP2B DENND5A USP9X ZEB1 FAT1 SETX MSRB3 ADGRG6 HNRNPA1 MYPN DPYD ASXL2 PCDH9
HOMER1 RRM2 PDE4B RPS2 EGFR HUWE1 TMCC1 MBD5 EIF4B EPHA5 LGALS12 L3MBTL4 CUBN DOCK1 RCOR1 TBL1XR1 ANKRD17 FBXL17 SIPA1L1 EEF1A1 KCNQ5 EZR GJA1 VIM CALR

Decreased expression (100):
TMSB10, PTMA, ATP5F1B, MYL12B, GAPDH, FTL, RPL35A, NUCKS1, AREG, HSPB1, KPNB1, CNRIP1, MDM2, RPLP1, SMC4, PFN1, PTMS, SLC2A3, SCD, ARL6IP1, MTHFD2, LDHB, KIF5B, RPS21, RPS19,
HMGA1, RPL8, GNAS, TOP2A, IFIH1, RPL36, RPL19, HSPA5, EPRS1, EIF5B, GARS1, THOC2, DKK1, CLDN1, NCOR1, RPS24, WDR43, NR2F1, CBX3, HSP90AA1, H1-0, RPS6, HSPD1, MARS1, SLC38A1,
RPLP2, RPL23, KDM3A, TAF1D, TNFRSF10B, RPS23, CCDC88A, RPL11, S100A6, RPS27A, RAD21, KHDRBS1, CXADR, SLC25A36, LARS1, MAP1B, SYT1, XPO1, ATP1B3, ECT2, BIRC6, CPOX, CCT6A, SLC38A2, VDAC1,
CENPE, RPL37A, EIF2AK1, MAP3K2, CENPF, RPL26, SF3B2, KIF18B, CRISPLD1, RBM27, STIL, RPS14, FAM162A, RPS16, TRMT112, HNRNPD, LARP1, AFG3L2, UBE2K, PCNP, R3HDM1, SMC3, GNB4, HLA-A, PPP2R2A

Gene list: 4EGI-1_A-427
4EGI-1 perturbation in A-427 cell line (Tahoe Therapeutics)
